Periodontal Tisuues Susceptible Cross GSE145474 2
Mus musculus, Enrichr library RNAseq Automatic GEO Signatures Mouse

Study: GSE145474
Set type: genes differentially expressed between conditions of a GEO RNA-seq study

Up-regulated or higher (250):
2700099C18Rik, A130010J15Rik, Acot4, Actr2, Adam12, Adam9, Adamts3, Adamts4, Adamts5, Adamts1, Adamts9, Agps, Aknad1, Alg14, Amd1, Ankrd13c, Ankrd16, Ankrd61, Anln, Aopep, Ap4b1, Apoh, Appl2, Areg, Arhgap28, Arl5b,
Aspm, Atp13a3, Atp6ap2, Atxn3, Atxn7, B3gat2, B4galt1, Bach1, BC030870, Bcl10, Bet1, Bmal1, Bora, Btc, Bzw1, C7, Ca13, Capza1, Ccdc186, Ccl7, Ccnl1, Ccnl2, Cd2ap, Cd59b, Cdc25c,
Cenpa, Cenpf, Cep192, Cip2a, Ckap2, Clk1, Clk4, Clock, Cog3, Cpeb4, Crebzf, Cwh43, Cxadr, Cxcl5, Cyp4f16, Daam1, Defb1, Defb4, Dennd4c, Dynap, Ect2, Edem3, Elapor2, Epgn, F930017D23Rik,
Fam76b, Fam91a1, Fat3, Fgl2, Flvcr1, Fnbp1l, Fnbp4, Fndc3b, Fsbp, Fst, Gal3st4, Gja1, Gk, Gm12481, Gm13104, Gm13120, Gm13461, Gm15280, Gm15446, Gm16439, Gm26566, Gm5909, Gm7984, Gnai3, Golt1b,
Gvin1, Gxylt1, H2-T22, H2af-ps2, H2bc18, Hace1, Ppox, Herc4, Hif1a, Hltf, Hnrnph1, Hpgd, Il1a, IL1F9, Il1r1, Il1rn, Il36a, Insc, Ints6, Ints6l, Jmjd1c, Kif20b, Klrk1, Knl1, Lce3f,
Lox, Lpar6, Lrp6, Ly6a, Lysmd3, Map3k8, Mib1, Mindy3, Mmp10, Mmp13, Mob1a, Mtmr11, Mtx3, Mup5, Ncoa4, Ndfip2, Nfat5, Nfxl1, Nktr, Npas2, Nphp3, Nr4a3, Nsun3, Odaph, Osmr,
P2ry1, Paxbp1, Pcf11, Pcna-ps2, Pdcl, Pggt1b, Pira1, Pkhd1l1, Plat, Plekhg4, Ccn3, Pnn, Prpf39, Ptprz1, Pvr, Rab27b, Rab5a, Rad54b, Rasa2, Rb1, Rc3h1, Rdh11, Relch, Rell1, Resf1,
Rhbdl2, Rhoj, Rnf111, RP24-78F23.1, Rpl34-ps1, Rps18, Sec16b, Sepsecs, Sft2d1, Slc25a21, Slc35a1, Slc35f5, Slc36a4, Slc39a14, Slc41a2, Slc46a2, Slc6a14, Slk, Smg1, Snhg16, Sowahc, Spaca6, Spon2, Sprr2b, Sprr2d,
Sprr2e, Sprr2f, Sprr2g, Sprr2h, Spty2d1, Srsf5, Srsf6, Strn, Stxbp3, Syt15, Taf13, Taf1a, Tbc1d8b, Tlr6, Tmed2b, Tmem144, Tmem181b-ps, Tmem265, Tmem87b, Tmigd1, Tmprss11g, Tmtc3, Tnfrsf12a, Tnfrsf23, Trip11,
Trmo, Trp53inp1, Tsc22d2, Ttpa, Twsg1, Txn1, Ugcg, Unc50, Uprt, Urah, Vps54, Vwa5a, Wdr13, Wsb1, Zbtb11, Zc3h12c, Zc3h7a, Zfc3h1, Zfp1010, Zfp445, Zfp747l1, Zfp983, Zgrf1, Zzz3

Down-regulated or lower (250):
Map3k19, Rgr, Ccdc40, Kirrel2, Dnali1, Cnga4, Rtl6, Muc2, Fam217a, Mok, Nrxn1, Sult1c1, Xylb, Zmynd10, Meig1, Nwd1, Lhx2, Bpifb4, Gm5436, Tshz2, Drc2, Cfap65, Srd5a2, Gabbr2, Spag8,
Fmo5, Tef, Rsph14, 1700012B09Rik, Lrguk, Cyp1a1, Ksr2, Vwa3b, Sec14l3, Iqub, Dnai2, 1700024G13Rik, Uncx, 2810047C21Rik1, Hrk, Cfap58, Mpp2, Gm11222, Ighv5-9-1, Pde4a, Vmo1, Ak8, Igsf8, Atf5, Lrrc46,
Cnga2, Ggt7, Tmt1a, Gpx6, Ebf2, H2-T27, Erich3, Tmem213, Kcnh4, Fem1al, Crabp1, Dnai3, Tex52, Efcab10, Cfap46, Mapk10, Cfap97d2, Gm11221, Cdh26, Rtp1, Drd2, Drc1, Ermn, Atoh8, Spata17,
Brinp2, Ankrd45, Cngb1, Angptl2, Ppp1r36, Prss33, D130043K22Rik, Dnah3, Pak5, F7, Igkv15-103, Cfap69, Nrn1l, Otx2, Il3ra, Stmnd1, Dcdc2a, Aox2, Lrrc23, Gm13416, Vwa3a, Fstl5, Cimip4, Rd3, Gnal,
Rps3a2, Cdkl4, Slc14a2, Ccdc184, H2-T13, Flrt1, Ttc24, Trim66, Ccdc81, Timd2, Oscp1, Sertm2, Bpifb3, Diras1, Nr2e1, Tekt1, Ttc21a, Dcx, Ano2, Ca11, Per3, Lrp2, Chga, Nabp2, Nme5,
Capza1-ps1, Akap14, Inmt, Fmo3, Rtp2, Kif27, Clgn, Abca13, Dbp, Scgb1c1, Cplx2, Calb2, Hcn2, Insm1, Or12j5, S100a5, Gm973, Gm6089, Ncoa4-ps, Gm12695, Cfap61, Odad3, Olig1, Stoml3, Lrrc43,
Lrrc10b, Gal3st2, Gm5456, Fgf12, Cfap206, Or2t48, Nek11, Cfap91, Galm, Ebf3, Cfap90, Lingo2, Cbr2, Wipf3, Plekhb1, Apoc1, Fam81b, Cntn4, Gcnt7, Slc17a6, Wdr17, Gpx2-ps1, Gfy, Cfap119, Pcp4l1,
Lingo1, Fank1, Rfx4, Spef2, Faim2, Zmynd12, Cfap77, Fbxo16, Slc1a2, 2610028H24Rik, Spock1, Cfap54, Cyp2j12, Ak9, Dlec1, Sec14l2, Fmo6, Omp, Cimip5, Olig2, Dscam, Elavl3, Myt1l, Eno4, Ciart,
AK157302, Mapk4, Mak, Acsm4, Cibar2, Arl14epl, Ttll6, Chil6, Gm9517, Gm12966, Syt14, Gpr155, Ell3, Pde1c, Kcnj1, Slc22a20, Spag6l, Hsd17b6, Galnt14, Prkcz, Ccdc87, Jakmip1, Clstn2, Marchf4, Dyrk4,
Gal3st2c, Scn3b, Rsph4a, Spag16, Zfp385b, Dtx1, Stom, Or6z6, Cyp2g1, Agr3, Cyp1a2, Cfap184, Drc7, Hlf, Ugt2a2, Rnf157, Kcnc4, Ugt2a1, Gm7895, Nhlh1, Lrriq1, Gng13, H2bc21, Dnah9, Umodl1
